Oxamflatin
Homo sapiens, Enrichr library LINCS L1000 Chem Pert Consensus Sigs

Set type: genes differentially expressed after treatment with a drug or compound
Resource: https://maayanlab.cloud/sigcom-lincs/#/Download

Up-regulated or higher (244):
SPINK4, COMMD9, KCTD12, SPIB, GM2A, SPARCL1, TSPAN4, BTG2, BBOF1, TOB1, GMCL1, TCN1, DHRS9, PEG3, TAF10, PKIA, ATP5MC3, GPR183, CORO1A, CXCL8, MT1HL1, GDE1, AAMDC, ST3GAL5, SPATS2L,
ASPH, TUBB2A, CXCL14, ATP6V1D, RUNX3, SPINK5, TKTL1, RHOB, CTR9, GPR20, NQO2, SLC46A3, VPS35, FAM117A, ATOX1, CETN2, AMDHD2, SPTAN1, FCGBP, HSPA2, ABCF3, LCP2, GATM, MAST3, PLXDC1,
DUSP5, OSTM1, MYCBP, SKAP2, EFCAB14, NDN, RTN3, SERPINI1, NME7, NR2F2, CCND3, SNRNP25, MAGEA3, SLC22A4, CCK, PSAP, MS4A12, CTSH, CEACAM5, TMEM176A, MAGEA6, HIBCH, LCMT1, ERGIC2, MT1G,
SSR3, OXA1L, CLDN8, NOSIP, RPS6KA5, IFI6, DDX3Y, TACSTD2, ARHGEF40, DHRS2, MT1X, MAN2B1, MX2, NOLC1, DIO2, MT1E, EGR3, WBP1L, ROGDI, PRKCB, TNFSF10, GPX3, LGALS1, FCER1G, WIPI1,
ASMTL, UROD, IL1RN, ABHD3, IGSF6, CAPZB, PDPK1, MYBPC1, BIRC3, THBD, TMEM176B, MXI1, CD302, MYCL, EIF1AY, ALDH6A1, POP5, PDE6D, COX15, ASRGL1, CHGB, TNNT1, SCG2, EDN3, USP9Y,
FGL2, ATP6V0E2, SOBP, DNAJC12, ABAT, CLCA1, ZNF586, STUB1, CPVL, OLFM1, IQGAP2, NPL, RWDD1, TCTN3, VWA5A, PRKCQ, CPD, JPT1, IFI44L, IFT57, HNMT, RGS10, IGFBP5, CX3CR1, TMEM160,
MT2A, LRRFIP1, ACOT7, CAST, FABP5, GIMAP5, EIF5A, PPIF, BSCL2, ELP1, PLA2G15, LGMN, ADAM28, ARL6IP1, FKBP1B, FYB1, AHCY, PRDX2, VCL, TRPM4, UCP2, PRKACB, NPC2, ATF6, FUCA1,
LY6H, CLEC4A, CA2, TRAK2, FRAT2, TFF3, GALC, SLC2A10, RRAGD, MKNK2, ABLIM1, ZFP36, MUC2, GCA, AKR7A2, PLA2G2A, PAK1, ATP2A3, MT1H, IFIT1, ANOS1, CD83, RAMP1, AOC1, CHN2,
ALDH1A2, CREB3L1, THY1, TMEM9B, NR3C2, CPE, PPOX, NEU1, BBX, PADI2, COTL1, CREG1, CBX6, ZG16, SLC26A3, GALNT3, STX1A, TRIM36, ARL3, DLK1, RAD9A, PTPRN2, UBE2S, CCNC, VAMP7,
CEACAM1, CRK, COL15A1, PITX1, AKR7A3, ATG3, ITM2A, NPM3, PARM1, DHRS11, PID1, STX3, PHKG2, RASA4, BAD, KDM5D, PTGER4, PALLD, UBR7

Down-regulated or lower (245):
CD38, DCLK1, USP6NL, ADH1B, NTS, RRAS2, SULF1, SLC38A2, KRT14, GDF15, ITGBL1, COL4A1, CTPS1, PON2, P4HTM, SMAD6, MMP2, AKR1C1, TRIB3, ETV4, ADCY1, LAMC1, PLXNB1, PTPN3, UPK1B,
DLGAP5, KEAP1, PLS3, DDX3X, DLX5, ZIC1, IGFBP6, RAD23B, ACAN, ECM1, HACD1, LGR5, MAP7, NPEPL1, SQLE, TCF4, SLC5A6, HMGB1, ELANE, SMC1A, DLC1, ADAMTS1, EREG, DUSP4, CCNB2,
S100A8, AMOTL2, MELK, LEPR, TNFRSF11B, SLC22A1, WEE1, PLCB1, MET, HDAC7, SOX9, FMO3, NNMT, TYMS, GSAP, BCAT1, HSPB7, KDM7A, NIT2, CX3CL1, BCL2L1, NFKBIA, LRP1, APPBP2, AKR1C3,
ATF1, COL6A3, DCTD, DRAM1, CHEK1, MFGE8, SOX17, ITGB5, ABCC4, PSAT1, CALML5, SMYD2, USP22, RAB13, PUDP, TIMP1, NCK2, MARCO, PSD3, IGLL1, PMF1, MCM2, KRT17, UBE2E1, COL2A1,
SNTB1, MLLT11, SLCO4A1, FCN3, PMP22, KRT16, MYRF, MMP7, SALL1, CDK2AP1, GSDME, COXFA4, TFPI2, PTPRZ1, SERPING1, CD74, MAP4K5, IFITM1, FBXO21, PERP, RCN1, ALB, COMT, CFB, EFEMP1,
SMAGP, RHBDF2, CHAC1, DNM1L, BRD1, LAPTM4B, GABRP, SORBS2, COL1A2, SLC7A1, ADGRE5, GPSM2, KDM5C, MMD, ADARB1, ETS2, ZFP36L2, XBP1, ZNF532, STC2, PLXNB2, OPN3, NDRG1, KANK1, PTX3,
RAD21, HDGF, ANXA4, TM4SF1, EXT1, SLC75A1, KLHDC2, CNIH4, ELN, VGLL4, CHD7, NRIP1, VTCN1, AKR1C2, GPX2, TARP, SPRY1, PIEZO1, S100A13, LRRC41, IGFBP1, COCH, SLC35E2B, CYB5R2, HAPLN1,
FXYD5, DSP, PDGFRA, KDM6A, THBS2, GRIA2, MN1, NEDD4, USP12, CASD1, SEMA3C, OBSL1, HGF, HDAC9, CRP, GRB10, SLC7A7, RNPEP, LOX, TCEAL4, LUM, SCD5, ATP9A, CTPS2, ALDH5A1,
AZU1, FBLN1, KIF15, SPAG7, KRT23, ID4, NRN1, BGN, DYNLRB1, PAX6, USP7, MYO6, TNS3, CD58, GAS2, APOBEC3B, STK26, PAM, SPRY2, BTG1, RUVBL1, C9, MPRIP, MZB1, NES,
TGIF1, IFITM2, CFI, ENG, PCNA, TPM4, LY6E, SINHCAF, AUTS2, ZFAND5, GBE1, TRIM22, ENC1, HDDC2, SEC14L1, EPCAM, SMARCA4, VPREB1, PTGIS, MICALL1
